Gene list: CPC002 HA1E 6H-isoreserpine-10.0
Species: Homo sapiens
Database: Enrichr library LINCS L1000 Chem Pert
Set type: genes differentially expressed after treatment with a drug or compound
Resource: https://clue.io/

Up-regulated or higher (134):
- CALY (calcyon neuron specific vesicular protein)
- ACAA2 (acetyl-CoA acyltransferase 2)
- DTX2 (deltex E3 ubiquitin ligase 2)
- L1CAM (L1 cell adhesion molecule)
- GCLC (glutamate-cysteine ligase catalytic subunit)
- TJAP1 (tight junction associated protein 1)
- ITSN2 (intersectin 2)
- IQCH (IQ motif containing H)
- NOX1 (NADPH oxidase 1)
- EPS8 (EGFR pathway substrate 8, signaling adaptor)
- YME1L1 (YME1 like 1 ATPase)
- HMGA2 (high mobility group AT-hook 2)
- ALG12 (ALG12 alpha-1,6-mannosyltransferase)
- KLF9 (KLF transcription factor 9)
- NPHS2 (NPHS2 stomatin family member, podocin)
- ATP6V0A1 (ATPase H+ transporting V0 subunit a1)
- DPF2 (double PHD fingers 2)
- GMDS (GDP-mannose 4,6-dehydratase)
- MAPK1IP1L (mitogen-activated protein kinase 1 interacting protein 1 like)
- MARS1 (methionyl-tRNA synthetase 1)
- NR2F6 (nuclear receptor subfamily 2 group F member 6)
- RELB (RELB proto-oncogene, NF-kB subunit)
- INO80B (INO80 complex subunit B)
- TAF4 (TATA-box binding protein associated factor 4)
- IFNAR1 (interferon alpha and beta receptor subunit 1)
- KIF22 (kinesin family member 22)
- USP15 (ubiquitin specific peptidase 15)
- OSBPL7 (oxysterol binding protein like 7)
- MAP2K2 (mitogen-activated protein kinase kinase 2)
- DUSP11 (dual specificity phosphatase 11)
- KCNJ5 (potassium inwardly rectifying channel subfamily J member 5)
- WNT7A (Wnt family member 7A)
- EPHX2 (epoxide hydrolase 2)
- HACL2 (2-hydroxyacyl-CoA lyase 2)
- KLHL9 (kelch like family member 9)
- NPBWR2 (neuropeptides B and W receptor 2)
- SOX11 (SRY-box transcription factor 11)
- IFNW1 (interferon omega 1)
- DTL (denticleless E3 ubiquitin protein ligase adapter)
- WSB2 (WD repeat and SOCS box containing 2)
- PIGH (phosphatidylinositol glycan anchor biosynthesis class H)
- KCNK5 (potassium two pore domain channel subfamily K member 5)
- ITGB1BP1 (integrin subunit beta 1 binding protein 1)
- IL13RA1 (interleukin 13 receptor subunit alpha 1)
- IL17RC (interleukin 17 receptor C)
- IGHM (immunoglobulin heavy constant mu)
- ING1 (inhibitor of growth family member 1)
- ST3GAL6 (ST3 beta-galactoside alpha-2,3-sialyltransferase 6)
- PHC1 (polyhomeotic homolog 1)
- NSDHL (NAD(P) dependent 3-beta-hydroxysteroid dehydrogenase NSDHL)
- IMPG1 (interphotoreceptor matrix proteoglycan 1)
- MPZL1 (myelin protein zero like 1)
- MTHFD2 (methylenetetrahydrofolate dehydrogenase (NADP+ dependent) 2, methenyltetrahydrofolate cyclohydrolase)
- HTR3A (5-hydroxytryptamine receptor 3A)
- IQSEC3 (IQ motif and Sec7 domain ArfGEF 3)
- MLEC (malectin)
- JPT2 (Jupiter microtubule associated homolog 2)
- LAMP2 (lysosome associated membrane protein 2)
- CXCR5 (C-X-C motif chemokine receptor 5)
- OR10J1 (olfactory receptor family 10 subfamily J member 1)
- KAT8 (lysine acetyltransferase 8)
- CERK (ceramide kinase)
- KAZALD1 (Kazal type serine peptidase inhibitor domain 1)
- ATP2B1 (ATPase plasma membrane Ca2+ transporting 1)
- WASHC3 (WASH complex subunit 3)
- ASB8 (ankyrin repeat and SOCS box containing 8)
- INF2 (inverted formin 2)
- CAPG (capping actin protein, gelsolin like)
- UBR7 (ubiquitin protein ligase E3 component n-recognin 7)
- CA3 (carbonic anhydrase 3)
- ID4 (inhibitor of DNA binding 4)
- OAT (ornithine aminotransferase)
- NPHS1 (NPHS1 adhesion molecule, nephrin)
- PSG3 (pregnancy specific beta-1-glycoprotein 3)
- IQGAP1 (IQ motif containing GTPase activating protein 1)
- TXNRD1 (thioredoxin reductase 1)
- COPZ1 (coat protein complex I subunit zeta 1)
- RBKS (ribokinase)
- REEP4 (receptor accessory protein 4)
- PKLR (pyruvate kinase L/R)
- JAG2 (jagged canonical Notch ligand 2)
- H2BC8 (H2B clustered histone 8)
- FBXO9 (F-box protein 9)
- IFNGR1 (interferon gamma receptor 1)
- PCLAF (PCNA clamp associated factor)
- PPP1CA (protein phosphatase 1 catalytic subunit alpha)
- CXCR4 (C-X-C motif chemokine receptor 4)
- KDM4C (lysine demethylase 4C)
- ATP2B3 (ATPase plasma membrane Ca2+ transporting 3)
- BRD3OS (BRD3 opposite strand)
- DAPK1 (death associated protein kinase 1)
- SYNRG (synergin gamma)
- ITPR1 (inositol 1,4,5-trisphosphate receptor type 1)
- ALOX5AP (arachidonate 5-lipoxygenase activating protein)
- IPPK (inositol-pentakisphosphate 2-kinase)
- RREB1 (ras responsive element binding protein 1)
- ADAM17 (ADAM metallopeptidase domain 17)
- PTPN13 (protein tyrosine phosphatase non-receptor type 13)
- SERPINB13 (serpin family B member 13)
- TANC2 (tetratricopeptide repeat, ankyrin repeat and coiled-coil containing 2)
- DECR2 (2,4-dienoyl-CoA reductase 2)
- PMP22 (peripheral myelin protein 22)
- MT1G (metallothionein 1G)
- PLA2G2E (phospholipase A2 group IIE)
- TCF12 (transcription factor 12)
- RNF34 (ring finger protein 34)
- RETSAT (retinol saturase)
- TBC1D1 (TBC1 domain family member 1)
- NPEPL1 (aminopeptidase like 1)
- PPP1R14B (protein phosphatase 1 regulatory inhibitor subunit 14B)
- CAPRIN1 (cell cycle associated protein 1)
- INVS (inversin)
- ZNF329 (zinc finger protein 329)
- ADRA1A (adrenoceptor alpha 1A)
- ENDOU (endonuclease, poly(U) specific)
- IFNA14 (interferon alpha 14)
- IL6ST (interleukin 6 cytokine family signal transducer)
- APOE (apolipoprotein E)
- BCKDHB (branched chain keto acid dehydrogenase E1 subunit beta)
- IPO9 (importin 9)
- IDUA (alpha-L-iduronidase)
- CTNNAL1 (catenin alpha like 1)
- ZFAND5 (zinc finger AN1-type containing 5)
- KLHL27 (kelch like family member 27)
- IL16 (interleukin 16)
- ASS1 (argininosuccinate synthase 1)
- ZNF148 (zinc finger protein 148)
- REEP5 (receptor accessory protein 5)
- KCNMA1 (potassium calcium-activated channel subfamily M alpha 1)
- TADA3 (transcriptional adaptor 3)
- IGFALS (insulin like growth factor binding protein acid labile subunit)
- RPA1 (replication protein A1)
- CHAC1 (ChaC glutathione specific gamma-glutamylcyclotransferase 1)
- FERMT2 (FERM domain containing kindlin 2)

Down-regulated or lower (25):
KLF3-AS1, ARID1A, CDT1, CTNNA1, CNTNAP1, CENPM, OPLAH, CD69, DYNC2LI1, CAPRIN2, ESS2, EHD1, BMP2K, ART3, ARMCX6, RALGDS, GPR52, GREM2, ARL2BP, ABHD5, RAB3A, FBXW10B, BABAM2, ADCY2, OR7C1
